Gene list: INO80
Species: Homo sapiens
Database: Harmonizome dataset LINCS L1000 CMAP CRISPR Knockout Consensus Signatures
Description: INO80 complex subunit. This gene encodes a subunit of the chromatin remodeling complex, which is classified into subfamilies depending on sequence features apart from the conserved ATPase domain. This protein is the catalytic ATPase subunit of the INO80 chromatin remodeling complex, which is characterized by a DNA-binding domain. This protein is proposed to bind DNA and be recruited by the YY1 transcription factor to activate certain genes. Alternative splicing results in multiple transcript variants. [provided by RefSeq, Aug 2013] (NCBI Entrez Gene Database, 54617)
Link: https://ncbi.nlm.nih.gov/gene/54617
Set type: gene perturbation
Association: gene-gene associations by differential expression of gene A following perturbation of gene B
Measurement: gene expression by L1000 assay

Increased expression (250):
KANK2, BCHE, PRDX2, RAPSN, CDC20, DEGS1, CHKB, SSBP2, RXRA, PRUNE2, TGFB3, NVL, REEP1, ENO2, CCNB2, BCL2, RAD23B, NELL2, PGAM1, IGF1, EPHB2, KIF20A, IMPA2, SMC1A, VEGFA,
LIG1, HNRNPA3, STON1, CNPY3, NLGN4X, CD14, TM9SF3, ASPM, WT1, DLGAP5, PTCH1, NUCKS1, MATN2, FOXM1, SLIT2, ALDH1A2, DHFR, CENPE, MDC1, DCLK1, TMSB15A, SLC3A1, DEK, KIF15, PRKDC,
NES, TRMT5, GINS1, KCNN2, NID1, TOP2A, GANAB, CCNF, COL18A1, VCAM1, KIF18B, HMGB1, LBR, TUBB2B, HMGN5, NCAPG2, MPPED2, KHSRP, KIAA0232, PLN, LUC7L3, APMAP, HMGB2, FUS, LAMA4,
POLE2, PTGER3, PTBP1, ADGRG2, ENPEP, KIF1B, ARID4A, ZFP36L1, IGFBP5, OLFM4, ERBB3, TPX2, NQO2, TBCD, P4HB, PTP4A3, KLHL23, CDH1, NCOA6, ANP32E, ARHGAP19, CENPF, PCGF2, ZDHHC6, CALCA,
CALCB, KLHDC2, NEK2, MEIS2, PDZRN4, PER3, EPHX1, DBF4, SLC29A1, C2CD5, SELENOP, NDC80, SIDT2, TAF9B, PRC1, GRB14, IDH2, COQ8A, CDC25B, SMARCA4, PSIP1, SMTN, PBX1, PDLIM3, BIRC5,
TGFBI, FADS1, HOMER2, KIF11, DCHS1, MEX3D, SETBP1, DES, SPC25, MCM5, FANCG, HNRNPA2B1, TLN1, FASN, SKP2, LPCAT1, SLC37A4, SELENBP1, LMNB2, GGA1, CEBPA, GLG1, ZBTB18, XK, HNRNPH3,
OGN, FRS2, UNC13B, CDH3, HELLS, CDKN2C, HMGN2, NAGA, COL1A2, NMU, NKX2-2, CBX5, RGS5, KCND3, LOC730101, C1R, SMC2, PRKCA, PRPF19, CDCA3, FANCL, SAXO6, MKI67, TSEN2, MAF,
FRZB, GINS2, NCAPD3, GABRE, TXLNA, MCOLN1, GAL, CYP39A1, KIF4A, MCM2, FUT1, NSD2, THAP11, PLK1, OPHN1, CEP55, PRKCB, DLK1, WWOX, SRRM2, SRD5A1, COL4A6, MYO1D, PTGS2, EIF2AK2,
TMEM106C, ALDOC, HDAC4, MELK, PTP4A2, FEN1, OLFM1, RPA1, CDC42EP3, OGDH, MYBL2, TNS1, MNDA, PDZRN3, MGP, ASF1B, HNRNPU, MPHOSPH9, HDGF, SRGAP3, DNM1, PLAT, RACGAP1, C5AR1, TENM1,
ZBTB20, CROCCP2, OTULINL, ADAM22, POLA1, PLCB3, MCM6, MCM3, SVIL, PTPRZ1, SRRM1, TMOD1, RNASEH2A, NR2F1, GPSM2, FXYD6, SYNE2, TMEM176B, PRUNE1, GTSE1, MAOB, COL4A3, XPO7, HADHA, PIMREG

Decreased expression (248):
TM4SF1 ISG20 SGK1 MT1X LY96 MT1G CDKN1A MT1E GPRC5A ANXA1 KRT23 TIMM22 MT1H MAGEA3 CXCL8 MAP1LC3B MT1HL1 SPINK1 MVP FABP5 CD59 F2RL1 TACSTD2 DKK1 KRT5
RAB11FIP1 PERP IFI27 PLK2 PSCA CLTB HSPA1A MT1F TRIM22 SAT1 KRT7 RND3 ATF3 SP100 CD40 ISG15 GABRP SERPINB2 GADD45A GPNMB ADM BTF3P11 S100A10 HTRA1 BASP1
DNMT3A CRK KRT17 MFAP5 SWAP70 ANXA3 POLDIP2 BEX4 FABP4 ABLIM1 IFIT3 CLDN10 IFNGR1 TRIM29 SLC6A14 MT2A KRT19 ACTA2 IKBKE TUFT1 FHL2 BAMBI SESN1 H2BC12 H2BC5
KRT15 VAMP8 LXN AREG WIPI1 GPR137B CEMIP KRT14 CRYBG1 INHBA POLR2D VTCN1 SGCE SPRR3 H2AC6 DRAM1 CCN2 FST YPEL5 SLC2A10 SMURF2 CHAC1 CRYAB NT5E CTTN
FXYD3 CAST TPD52L1 IL1R2 PRSS23 PMAIP1 RBMS1 GJA1 IL1RN SCGB2A2 NNMT S100A9 RRAGD ARMCX3 SNAI2 EVI2A BTG3 ARMCX2 SST WASHC4 HMGCS2 RIPK2 DGKA ATP6V1H ATP5MJ
RPS27L SERPINA3 GGT1 GCNT3 CYB5R1 QDPR SIRPA RGS4 FOLR1 ZNF91 RALA LINC00623 PYCARD ENTPD3 TFF1 MSMB DEFB1 RFTN1 MREG P2RX5 ANXA2P2 EDN1 STC2 KRT81 CALB1
ELK3 RHOF HSD17B2 S100A7 SIK1 PPP1R16B TCL1A TNIP1 SCGB1D2 PXDC1 BTG1 STX7 EOLA1 SCGB2A1 KRT8 KRT6B ECM1 IL1B PLSCR1 CD55 HSPH1 INHBB MICB RRAS2 MRPL18
THBS2 IER5 CLIC5 ALCAM TP53I3 TNFRSF12A FADS3 AP1S1 HMOX1 FDX1 HOMER1 EHD3 MBOAT2 TPD52 LIMS1 ZMAT3 UPP1 IKZF1 CCNG2 FGG LSM1 TMEM243 DNAJC6 TFPI2 MUC5AC
CD79B INPP4B DHRS9 EPS8L2 ARMCX1 IL32 FSD1 KLK5 TIPARP CLDN8 CLEC3B PDCD10 NOP16 TNFSF10 TGFA MYO1B H1-2 DUSP11 DHRS2 OPTN S100A14 MARCKS EPS8L1 UBE2L6 KYNU
KLF2 SP110 TAGLN3 RRAGC RIPOR2 CLCA4 TBC1D9 MBD2 NRCAM WIF1 SPINT1 PI3 DNAJB2 GTF2B NPAS2 ATP2B1 RTCA RAP1B TMEM140 EOLA2 HSPB1 LHFPL2 RGS10
